Organism: Homo sapiens
Source: Harmonizome dataset Tahoe Therapeutics Tahoe 100M Perturbation Atlas
Set type: drug perturbation
Association: gene-drug perturbation associations by differential expression of gene following drug perturbation
Measurement: gene expression by RNA-seq

Increased expression (100):
AKAP12, GAPDH, HSP90AB1, PABPC1, GRAMD1B, TFPI2, KPNA4, EEF2, TXNRD1, TPM3, YBX3, EEF1A1, ERRFI1, POLR2A, ELL2, KTN1, TPI1, EIF4G2, ADAR, AHNAK, PRKDC, SLC2A3, ATP11A, ACTG1, STAT1,
VIM, ENO1, HERC4, HNRNPA2B1, ITGA2, RTN4, KRT18, KDM2A, UBC, TLN1, VMP1, PDE4D, WNK1, SEMA3C, ACTR2, NFAT5, STC1, TM4SF1, HSPD1, JMJD1C, SYNE2, HSP90AA1, MYH9, EGR1, ITGB1,
PHLDA1, ERO1A, POTEF, HSPA8, COPA, CLTC, YWHAZ, SPAG9, CAPZA1, UBAP2L, IGF1R, CSDE1, SMURF2, HIVEP2, EIF2AK2, BNIP3L, CCND2, SLC4A7, XPO1, MARCHF4, H1-0, FOS, TRIP12, HNRNPA1, NPM1,
SNAP25, CCT3, YBX1, RRM2, NR4A3, SHC1, CDK17, TUBA1B, PDIA4, TMEM41B, CSNK1A1, GNAI3, SPRED2, MMP12, ANXA5, CANX, KLF7, PKM, CHD4, DSPP, BZW1, DST, UAP1, PTPN11, CRY1

Decreased expression (100):
- HSPA5 (heat shock protein family A (Hsp70) member 5)
- TMSB10 (thymosin beta 10)
- PTMA (prothymosin alpha)
- ITPR2 (inositol 1,4,5-trisphosphate receptor type 2)
- TPT1 (tumor protein, translationally-controlled 1)
- TAS2R14 (taste 2 receptor member 14)
- MTHFD1L (methylenetetrahydrofolate dehydrogenase (NADP+ dependent) 1 like)
- RPL35A (ribosomal protein L35a)
- RYR3 (ryanodine receptor 3)
- PRH1 (proline rich protein HaeIII subfamily 1)
- RPL37A (ribosomal protein L37a)
- RPS24 (ribosomal protein S24)
- RBM39 (RNA binding motif protein 39)
- NCOA7 (nuclear receptor coactivator 7)
- RPS29 (ribosomal protein S29)
- RPL31 (ribosomal protein L31)
- YWHAB (tyrosine 3-monooxygenase/tryptophan 5-monooxygenase activation protein beta)
- RPS3 (ribosomal protein S3)
- AEBP2 (AE binding protein 2)
- RPL26 (ribosomal protein L26)
- STYK1 (STY kinase 1)
- FTL (ferritin light chain)
- IER3 (immediate early response 3)
- RBM25 (RNA binding motif protein 25)
- LUC7L3 (LUC7 like 3 pre-mRNA splicing factor)
- SCD (stearoyl-CoA desaturase)
- HMGA2 (high mobility group AT-hook 2)
- RPLP2 (ribosomal protein lateral stalk subunit P2)
- PNISR (PNN interacting serine and arginine rich protein)
- SHANK2 (SH3 and multiple ankyrin repeat domains 2)
- WSB1 (WD repeat and SOCS box containing 1)
- FMN1 (formin 1)
- RPS19 (ribosomal protein S19)
- MYL12A (myosin light chain 12A)
- WNT2B (Wnt family member 2B)
- RPS27A (ribosomal protein S27a)
- LRRC23 (leucine rich repeat containing 23)
- RCC1 (regulator of chromosome condensation 1)
- RPL34 (ribosomal protein L34)
- RPLP1 (ribosomal protein lateral stalk subunit P1)
- RPL11 (ribosomal protein L11)
- RYK (receptor like tyrosine kinase)
- PRRC2C (proline rich coiled-coil 2C)
- AFF3 (ALF transcription elongation factor 3)
- RPS10 (ribosomal protein S10)
- TBC1D22A (TBC1 domain family member 22A)
- SLC25A36 (solute carrier family 25 member 36)
- TRMT11 (tRNA methyltransferase 11)
- ATRX (ATRX chromatin remodeler)
- RPL9 (ribosomal protein L9)
- THOC2 (THO complex subunit 2)
- MCL1 (MCL1 apoptosis regulator, BCL2 family member)
- ASH1L (ASH1 like histone lysine methyltransferase)
- RPS15 (ribosomal protein S15)
- ASAP1 (ArfGAP with SH3 domain, ankyrin repeat and PH domain 1)
- ST3GAL3 (ST3 beta-galactoside alpha-2,3-sialyltransferase 3)
- RPL37 (ribosomal protein L37)
- KCNMA1 (potassium calcium-activated channel subfamily M alpha 1)
- PTPRN2 (protein tyrosine phosphatase receptor type N2)
- RPS13 (ribosomal protein S13)
- EIF5B (eukaryotic translation initiation factor 5B)
- NOP58 (NOP58 ribonucleoprotein)
- HNRNPH1 (heterogeneous nuclear ribonucleoprotein H1)
- NEK10 (NIMA related kinase 10)
- NEMF (nuclear export mediator factor)
- RPL38 (ribosomal protein L38)
- ZNF207 (zinc finger protein 207)
- ARMH4 (armadillo like helical domain containing 4)
- RPS21 (ribosomal protein S21)
- RPS6 (ribosomal protein S6)
- CAVIN1 (caveolae associated protein 1)
- GBE1 (1,4-alpha-glucan branching enzyme 1)
- KDM4B (lysine demethylase 4B)
- MYH15 (myosin heavy chain 15)
- SLC25A37 (solute carrier family 25 member 37)
- RPL36 (ribosomal protein L36)
- ITSN1 (intersectin 1)
- DENND1A (DENN domain containing 1A)
- EGFR (epidermal growth factor receptor)
- AGAP1 (ArfGAP with GTPase domain, ankyrin repeat and PH domain 1)
- ATXN1 (ataxin 1)
- SEM1 (SEM1 26S proteasome subunit)
- PTK2 (protein tyrosine kinase 2)
- ZMYND8 (zinc finger MYND-type containing 8)
- MARCKS (myristoylated alanine rich protein kinase C substrate)
- NTSR1 (neurotensin receptor 1)
- SNX14 (sorting nexin 14)
- FNDC3B (fibronectin type III domain containing 3B)
- GPATCH2L (G-patch domain containing 2 like)
- PPHLN1 (periphilin 1)
- STPG4 (sperm-tail PG-rich repeat containing 4)
- CACNA1A (calcium voltage-gated channel subunit alpha1 A)
- TRA2A (transformer 2 alpha homolog)
- RPL36A (ribosomal protein L36a)
- ENOSF1 (enolase superfamily member 1)
- USP34 (ubiquitin specific peptidase 34)
- IMMP2L (inner mitochondrial membrane peptidase subunit 2)
- THSD4 (thrombospondin type 1 domain containing 4)
- SRSF11 (serine and arginine rich splicing factor 11)
- RPS25 (ribosomal protein S25)

Gene set: Lonafarnib_NCI-H23
Lonafarnib perturbation in NCI-H23 cell line (Tahoe Therapeutics)
